AB-71-CI37_1uM
Homo sapiens, Harmonizome dataset NIBR DRUG-seq U2OS MoA Box Gene Expression Profiles

Dose=1uM, Deoxypodophyllotoxin, Cyclooxygenase-2 Inhibitors;Angiogenesis Inhibitors;Non-Steroidal Antiinflammatory Drugs targeting CASP3, PTGS2 (Novartis, 345501)

Link: https://pubchem.ncbi.nlm.nih.gov/compound/345501
Set type: drug perturbation
Association: gene-drug perturbation associations by differential expression of gene following drug perturbation
Measurement: gene expression by RNA-seq

Increased expression (187):
KRT17, MT2A, ATP6V0B, TIMP1, TAGLN, CDC20, IL24, CCL3, BCL2A1, UPP1, PHLDA2, ZYX, ADRM1, INSL4, SSR3, PLAUR, COTL1, CTTN, SDC4, TGM2, MT1E, DVL1, HRNR, IL11, PFDN2,
KRTAP2-3, KISS1, TMEM147, KRT34, HMGA1, TOMM40, OSBP2, SPNS1, PDLIM4, NR4A3, CAVIN1, EXTL3, LINC02762, KRT18, CLMB, SLAMF9, TM4SF1, ZNF593, SMAGP, YIF1A, TROAP, PTPRF, CREB5, SLC3A2, SCAMP3,
UCK2, BOP1, TMBIM6, ACTG2, IMPDH2, RHOF, AMPD2, RANGAP1, SLC52A2, CD44, EPHA2, TRIB3, NME1, NOP16, SYTL3, IPO4, TACC1, RACK1, RNF145, TRAP1, GPR3, ARC, PIEZO1, EIF5AL1, FGF5,
IRAK1, TRPM2, TOX4, DHX37, IL4R, SNRPB, SRMS, CCDC86, PCSK7, ZMPSTE24, IL6R, PSMB3, FOSL1, OCIAD2, VGF, EFHD2, SPOCD1, MAFF, ALPL, MAP7D1, NXF1, SPHK1, TBCB, SAA2, SEMA7A,
TRAF1, TNIP1, HBEGF, PRRX2, RUNX1, LSM7, PLEC, SEC61A1, IMP4, DCBLD2, PLAU, CIB1, MAPKAPK2, NLRP3, JMJD6, PSMD2, CBX6, CORO1C, FRMD6, EIF6, KIFC3, CAMK2N1, WDR46, DUSP12, CEBPB,
NAA10, CSRP1, DUS1L, ITM2C, G0S2, SLC12A9, RRP12, WDR1, UBALD2, RPL37A, INO80C, CAPN15, CCL4, OLAH, PLEKHB2, GRAMD1B, ZNF598, GLIPR1, PPY, AVPI1, TIMM13, LSM10, MAPKAPK3, ARF1, MBOAT7,
SH2D5, AGO2, LTBR, KLF6, AEN, RPS19BP1, ARFGAP1, PIM3, PSMB6, CYLD, HSPA8, SLC35G2, LRRFIP1, RHOG, ATOX1, HPCAL1, RPLP2, WDR74, CXCL8, LAMA1, AUP1, SLC25A37, SYNJ2, SNU13, PPP1R15A,
FN1, RELT, PPIF, CLPTM1, SDHB, ITPRIP, EXT1, NEDD4L, NCLN, DCDC2C, FOXD1, TGFB1I1

Decreased expression (355):
TUBB, CLPTM1L, TMSB4X, DHRS2, PCLAF, TUBB4B, TMEM37, BMP4, MAGED1, EDN2, TUBA1B, ID1, STMN1, SOX4, PLCXD1, HSPA1A, DUT, LOXL4, TUBA1A, TUBA3C, HAPLN1, ACKR3, MCM6, TPM1, CXCL14,
RRM2, F2R, HADH, MCM3, PDLIM1, PLAC8, ALOX5, DDIT4, MN1, TYMS, AKIP1, APOBEC3B, LAMA5, TPT1, GINS2, RPS6KB1, TRIM16, PCLO, TCEAL2, CDK4, WNT11, PRAME, KCNJ3, NREP, FOXS1,
ZKSCAN2, RPL17-C18orf32, TPGS2, CXXC5, KANK2, CYB5A, DAND5, LRRC37B, HRCT1, MAB21L4, CNPY4, HMGB2, FTH1, TRIM32, BMP5, SIVA1, RHOBTB3, ZNF789, EPHX1, BEST1, DEPP1, NFKBIA, NDUFB1, MCM7, SMIM29,
XPO1, CRIP2, FAM111A, GLYAT, ARLN, TMSB15B, MELK, BEX3, TMEM106C, AMIGO2, RPS8, RPL5, AMZ2, GSTM4, CREB3L4, HMGN3, RPL11, GADD45B, ESCO2, HSD17B4, PLK2, WNT6, CDCA7L, KCNK1, CPA4,
GSN, SVIP, PCNA, TUBB2A, UCP2, RPS4X, TOR3A, PER3, SLBP, CALM2, RMI2, AHNAK2, MCM5, CHAF1B, ARL4D, HNRNPD, NQO1, TUBA1C, GABARAP, NBEAL1, HMGN1, FAM120B, SRSF2, UXT, RPL12,
FEN1, SEPTIN3, TOP2A, MTHFD1, NDUFAF8, LRRN1, TIAM2, MYH10, BBC3, INKA2, SPACA6, CTSV, MDK, ARL4C, HBP1, CBX2, RAB11FIP4, PRPSAP2, ANXA10, DHX9, PPP1CC, CDC42EP3, HNRNPDL, JPT1, IDI1,
ASIC1, RPS12, COL16A1, NAP1L1, RAD21, GALNT10, NUAK1, CCDC152, BRD7, GNAS, LOC102724023, ARL3, EEF1A1, ALDH3A2, PMEPA1, RABEP1, PRKCA, ENAH, ATP5PF, CDKN2C, SAC3D1, UBE4B, SCCPDH, NUP62, PDIA6,
MAGED4B, FOXO6, CARHSP1, CAV1, MAF, GNPAT, DNAJC1, VIRMA, RPS27A, KREMEN2, EIF1B, PYGO2, RHBDL3, CMBL, PLCE1, MAGEF1, SLC12A7, HNRNPA2B1, ABLIM1, TAF7, NDN, OGDHL, SUMO2, ASS1, SERPINH1,
RAB7B, HAUS4, NDUFB5, FOLR2, ARHGEF40, UGP2, DEPDC1B, PLEKHG2, STARD4, ZRANB1, ZNF480, ZXDB, ITGAE, PNRC2, CSTF3, PALLD, RNF187, UBC, TNS3, CREB3L1, LMCD1, GPC4, BNIP3L, GTF3A, EFNA1,
KDM5A, RNF141, RBM5, BMPR2, PARD6G, TMEM14A, FDXR, NEURL1B, DDB2, ARL6IP5, VMP1, SLC38A2, HMGCL, KTN1, NUSAP1, TARDBP, SNX5, ADGRG1, TRIM22, GXYLT2, ITM2B, IFT22, CASP6, HNRNPC, NASP,
CHMP1B, MAGEC1, SPRYD4, CSDC2, SYNPO, GNAZ, ZBTB5, MXD3, TUBB6, PKP2, UNG, RPL7, FNTA, CIRBP, RARRES2, TMEM200C, MRPL43, ST6GALNAC5, FST, CDKN1C, CDKN3, ZNF766, PBRM1, ARL6IP1, CFDP1,
ACAA2, TOMM7, RSRP1, FOSL2, ZNF33A, PITX2, AOPEP, YY1, PINK1, XRCC6, NXN, UQCRQ, TSC22D3, VRK2, SDC2, HIBADH, LYPD6, CBX4, CDC25C, TIA1, PGM1, CEP78, USP21, RPL34, ANXA2,
PTGIS, HOXC10, RNF144A, UBE2L6, FAM156B, JPH4, LDHB, CRIPT, NPC2, RAB26, CDC42BPA, MGST1, TRIP6, CMAS, ROGDI, IMPA2, RPL27A, PSPH, RUSC1, HERC2, PRKDC, SCX, MTHFD2, NEIL3, LNP1,
TMED10, LACTB, DECR2, RHOBTB1, RNASEH2C, ALDH3B1, FANCI, CLDN4, C8orf58, INHBE, HECW1, TCF7L2, PHGDH, SSBP2, PRDM2, PIK3IP1, FUNDC2, SLC25A15, KIF20B, EFEMP1, SRP9, DCTN3, AMPH, PITPNB, IGF1R,
DONSON, ZNF704, ANAPC15, TMSB15C, BMPR1A
